Organism: Mus musculus
Source: Enrichr library HDSigDB Mouse 2021
Set type: gene signatures collected for Huntington's disease research
Resource: https://www.hdinhd.org/

Genes (10):
- Dbx2 (developing brain homeobox 2)
- Sox9 (SRY (sex determining region Y)-box 9)
- Grhl1 (grainyhead like transcription factor 1)
- Gli3 (GLI-Kruppel family member GLI3)
- Otx1 (orthodenticle homeobox 1)
- Pax6 (paired box 6)
- Gli2 (GLI-Kruppel family member GLI2)
- Rfx4 (regulatory factor X, 4 (influences HLA class II expression))
- Hes5 (hes family bHLH transcription factor 5)
- Gli1 (GLI-Kruppel family member GLI1)

Gene set: Transcription Factors Encoding Genes Enriched In Astrocytes PMID25186741
Study: PMID:25186741
